Organism: Homo sapiens
Source: Enrichr library RummaGEO DrugPerturbations 2025
Set type: genes differentially expressed after treatment with a drug or compound
Resource: https://rummageo.com/

Up-regulated or higher (937):
ABCB7, ABL2, ACD, ACP7, ACSL1, ACSM4, ACTN1, ACTRT3, ADAM23, ADAMTS16, ADAMTSL4, ADARB1, ADD1, ADGRA3, ADGRE1, ADGRG1, ADI1, ADNP2, ADTRP, AFAP1, AHCTF1, AHNAK, AIDA, AKT3, ALCAM,
ALKBH5, ALKBH6, ALS2CL, AMFR, AMN1, AMOTL2, ANAPC4, ANKH, ANKRD1, ANKRD27, ANKRD33B, ANKRD44, ANKRD50, ANTXR1, ANXA3, AOX1, AP1G1, AP1M2, AP2M1, AP4E1, APBA2, APBB2, API5, ARAP2, ARG2,
ARHGAP1, ARHGAP23, ARHGAP31, ARHGEF28, ARID1A, ARID1B, ARMCX1, ARMCX4, ARPC4-TTLL3, ASAP1, ASCC3, ASTN1, ATAD3B, ATF7-NPFF, ATG13, ATG7, ATIC, ATOX1, ATP10D, ATP13A2, ATP1B1, ATP5F1A, ATP6V0A4, ATP8A1, ATXN2,
ATXN7, AXL, B3GLCT, B3GNT5, B4GALNT1, BACE2, BACH2, BAG6, BAZ2A, BCL11A, BCL7A, BLOC1S5, BLTP2, BPNT1, BRD2, BRIX1, BROX, BTBD10, BTBD3, BTN3A2, C18orf54, C19orf33, C1orf115, C1orf198, C1QL3,
C22orf23, C3orf38, C5orf22, C5orf63, C6orf52, C8orf58, CA2, CALD1, CALHM4, CAND1, CAPN2, CAPNS1, CASP8AP2, CASQ2, CAVIN1, CBX1, CC2D2A, CCDC117, CCDC80, CCDC85A, CCDC9B, CCN3, CCND2, CCT5, CD163L1,
CDC27, CDC42SE1, CDC73, CDIP1, CDK2AP1, CDK5RAP3, CDK6, CDKAL1, CDYL2, CELF1, CENPB, CENPT, CENPU, CEP15, CEP72, CFAP20, CFAP251, CFAP97, CFH, CFL2, CGAS, CHD7, CHERP, CHMP2B, CHRDL1,
CHRFAM7A, CHRNB1, CHST14, CIAPIN1, CILK1, CLCN5, CLDND1, CLIP4, CLN8, CLPTM1L, CMIP, CNDP2, CNEP1R1, CNNM1, COBLL1, COL11A1, COL12A1, COL3A1, COLEC12, COLGALT1, COPZ2, COQ8A, COX11, COX20, COXFA4L3,
CPED1, CPNE2, CPQ, CPSF7, CPVL, CRACR2A, CRIM1, CRNKL1, CSNK2A2, CTDSP2, CTIF, CTNND1, CTR9, CTSC, CUL4B, CUL7, CXADR, CXXC1, CYFIP1, CYP24A1, CYTH3, DBN1, DCLK1, DDB2, DDR2,
DEK, DENND2A, DENND4A, DENND5B, DESI2, DEUP1, DHCR24, DHFR2, DHX15, DISP1, DKK2, DLC1, DLG1, DLL4, DMD, DMKN, DMRTA1, DNAH5, DNAJB6, DNAJC21, DNAJC6, DNHD1, DNPEP, DOCK1, DOCK3,
DOCK4, DOCK5, DOCK8, DOK5, DPY19L3, DPYSL4, DRG2, DSC3, DSE, DSPP, DUS2, DUSP10, DUSP22, DUSP5, DUSP7, DVL3, DXO, DYNC1I1, DYNC1LI1, DYNC1LI2, DYNC2H1, DYSF, DZIP1, E2F3, E2F4,
EBNA1BP2, ECE1, EEA1, EFL1, EGFR, EGLN1, EHD3, EHD4, EIF3K, EIF4G1, EIF4G2, ELAC2, ELAPOR1, ELL2, ELP3, ENG, EOGT, EPG5, EPGN, EPRS1, ERBIN, ERC2, ERCC6, ERGIC1, ERI1,
ETS1, EXOC2, EXOC3, EXOSC8, EXT1, FAAP24, FAF2, FAM111A, FAM169A, FAM193A, FAM50B, FANCA, FANCD2, FARS2, FASTKD5, FBXL16, FBXO17, FBXO27, FBXO30, FEN1, FGD6, FGF1, FKBP1A, FLII, FLNC,
FLVCR1, FMNL3, FNBP1, FOXN3, FREM2, FRG1, FRMD6, FRS2, FSTL1, FTL, FTO, FUNDC2, FXYD5, GALC, GALE, GALNS, GATA2, GBE1, GCNT2, GDAP1, GINS4, GJA1, GJB3, GJD3, GLDC,
GMEB1, GMIP, GNPDA1, GOLGA3, GOLPH3, GOLT1A, GPR137, GPR176, GPR27, GRAMD1B, GREB1, GSE1, GSTM1, GSTT1, GTF3A, GXYLT2, H1-0, H3C7, HAUS3, HAUS5, HCFC1, HDAC9, HDGF, HDGFL3, HEATR1,
HECTD4, HECW2, HEG1, HENMT1, HIF1A, HMCES, HMOX1, HNRNPL, HOMER2, HRK, HSD17B14, HSPB8, HTATIP2, HTATSF1, HTR1B, HTR7, HYCC2, IARS2, ICE1, IDH3B, IGF1R, IGF2BP2, IGFBP2, IL1RAP, IL31RA,
IL32, IL6R, ILK, ILRUN, ING3, INTS3, IRF2, IST1, ITGA3, ITM2A, ITSN2, IVNS1ABP, JARID2, JPT2, KATNB1, KBTBD8, KCTD12, KCTD19, KCTD20, KCTD3, KDM1B, KDM6A, KIAA1671, KIF13A, KIF26A,
KLHDC3, KMT2B, KPNB1, L3MBTL4, LAMB3, LAMP3, LATS2, LDHC, LEPROT, LETM1, LETM2, LGALS12, LHX2, LIMA1, LIMCH1, LIN37, LIN7A, LOXL2, LPAR3, LPCAT1, LRATD1, LRCH3, LRIG3, LRRC2, LSM14A,
LTB, LTF, LXN, LYAR, MAEA, MAL2, MAML1, MAN2A2, MAP10, MAP3K7, MAPK7, MAPKBP1, MARCHF4, MARK1, MASTL, MAT1A, MB21D2, MBD1, MCAM, MCM8, MDC1, MDM4, MED23, MED28, MED29,
MEST, MGME1, MIA3, MICAL2, MICALL1, MIEF2, MKKS, MLH1, MLLT10, MMADHC, MMP12, MMS22L, MOK, MORF4L1, MRPL14, MRPS34, MSN, MTFR1L, MTMR12, MTMR2, MTR, MTSS1, MXD1, MXRA7, MYEF2,
MYH15, MYL9, MYO1D, MYO9B, MYRIP, MYZAP, N4BP1, N4BP2, NABP1, NAE1, NALF1, NANP, NAPRT, NCAPG, NCR3LG1, NDC80, NEB, NEDD1, NEDD4, NEGR1, NEIL3, NEMP2, NEO1, NFATC2, NFIB,
NFKBID, NFXL1, NLRP2, NLRP2B, NLRP3, NME4, NOL7, NOSIP, NOX3, NPIPB5, NPRL3, NQO2, NRSN2, NSD1, NSD2, NSFL1C, NSUN2, NSUN3, NT5C2, NTPCR, NUAK2, NUDCD1, NUDT19, NUDT21, NUFIP2,
NUP153, NUP160, NUP93, NUP98, NXF1, NXN, NXPE3, OCIAD1, OCIAD2, OGFRL1, OPHN1, OR11A1, ORC3, ORC6, OSBP2, OSBPL10, OSBPL1A, OTULIN, OTULINL, OXSR1, P2RX5, P4HA3, PABPC1, PAF1, PAK4,
PALS1, PARVA, PARVB, PATL1, PBX3, PCDHA11, PCDHA13, PCDHB16, PCDHB8, PCDHB9, PCNX4, PCSK1N, PCYT1A, PDCD2L, PDCD5, PDLIM1, PDPR, PDS5A, PEA15, PEAR1, PEPD, PGAP1, PHF11, PHF12, PHF21B,
PHF3, PHF6, PHIP, PHRF1, PI4K2A, PIEZO1, PIGG, PIGS, PIK3C3, PIP5K1A, PKN2, PKN3, PKP2, PLA2G4A, PLAAT1, PLCXD1, PLEKHA2, PLEKHG4, PLEKHG5, PLOD2, PLPP6, PLS3, PM20D2, PODXL, POGLUT3,
POLH, POLR2C, POMP, PPP1R3B, PPP2R2A, PPP4R2, PPP4R3A, PPT1, PRIM2, PRIMPOL, PRKAB2, PRKCE, PRKCH, PRKCI, PRKCSH, PRMT3, PROSER2, PRP4K, PRPF19, PRPSAP2, PRRC2A, PSENEN, PSMC3, PSMD13, PSMD2,
PSMD6, PSMD7, PSMD8, PTER, PTP4A1, PTPN14, PTPN21, PTPRA, PWP1, PYGO1, QPRT, QSOX1, QTMAN, RAB3B, RAB3GAP2, RAD18, RAI14, RANBP9, RAP1B, RAP2B, RARS2, RASEF, RBBP8, RBM11, RBM42,
RBPJ, REXO2, RFLNB, RGPD8, RGS10, RHPN2, RIC8A, RIMS2, RIOK1, RIPOR1, RLIM, RNASE3, RND3, RNF144B, RNF145, RNF152, RNLS, RNPS1, RORA, RPAP1, RPL7L1, RPSA, RPUSD3, RRAD, RREB1,
RRM1, RRP15, RRP7A, RSPRY1, RUBCN, RUSC2, S1PR1, SAMD12, SAMD4A, SAMD4B, SARS2, SASH1, SATB2, SCCPDH, SCHIP1, SCN8A, SDK2, SEC14L1, SEC16A, SEMA3E, SENP2, SEPTIN10, SERTAD4, SETD5, SF3A1,
SH3BP5L, SH3KBP1, SHC1, SHQ1, SIN3B, SIPA1L3, SIRT2, SIX4, SKIC2, SLC12A4, SLC16A7, SLC19A1, SLC1A3, SLC20A2, SLC22A17, SLC23A1, SLC25A13, SLC26A4, SLC27A2, SLC35B3, SLC35F3, SLC44A2, SLC47A1, SLC75A1, SLC7A8,
SLFN13, SLX4IP, SMAD2, SMAD9, SMAP1, SMARCAL1, SMG9, SMURF2, SMYD2, SNRPB, SNUPN, SNX5, SNX8, SORBS3, SOX13, SPOP, SPRTN, SPTB, SSR3, ST6GAL1, STAM, STARD13, STK25, STK35, STK4,
STS, STX3, STXBP6, SUCLG2, SUN3, SWAP70, SYNJ1, SYNPO, SYTL3, TAF1A, TAF1B, TAGLN, TALDO1, TANGO6, TARS1, TASOR, TAX1BP3, TBC1D14, TBC1D4, TBCB, TBX3, TCAF2, TDP2, TEAD1, TENM3,
TENT4A, TEX15, TEX48, TGM2, THOC5, TIAM1, TIMELESS, TLE4, TLR2, TM4SF19, TMCC3, TMED9, TMEM147, TMEM14B, TMEM14C, TMEM178B, TMEM265, TMEM40, TMEM43, TMEM98, TMF1, TMOD3, TMPRSS4, TMX4, TNFRSF11B,
TNFRSF25, TNIP1, TNIP2, TNIP3, TOM1L1, TP53BP2, TPD52L2, TPMT, TRA2B, TRAM2, TRIM16, TRIM44, TRIM5, TRIML2, TRIO, TRIP12, TRNAU1AP, TRNT1, TSLIG3C, TSPAN4, TUBB6, TUFT1, TXNDC5, UAP1, UBA2,
UBA3, UBE2E3, UBE2K, UBR3, UBR4, UBR5, UBR7, UFL1, ULK2, UNC13B, UNC13D, UNKL, UPP1, URI1, USF2, USP22, USP25, USP34, UTRN, UVSSA, VCP, VEPH1, VGLL3, VPS16, VPS35,
VPS35L, VRK2, WASF2, WBP2, WNT5B, WRN, WTIP, WWC2, WWP2, XKR9, XRN2, YAP1, YOD1, ZBTB38, ZC3H12C, ZCCHC14, ZCCHC3, ZDHHC11, ZDHHC7, ZFP3, ZFP30, ZFP82, ZHX3, ZMYND8, ZNF141,
ZNF185, ZNF229, ZNF256, ZNF257, ZNF260, ZNF281, ZNF331, ZNF334, ZNF345, ZNF354C, ZNF383, ZNF404, ZNF43, ZNF461, ZNF470, ZNF486, ZNF507, ZNF527, ZNF529, ZNF544, ZNF549, ZNF565, ZNF567, ZNF568, ZNF569,
ZNF570, ZNF573, ZNF577, ZNF583, ZNF585A, ZNF585B, ZNF606, ZNF607, ZNF609, ZNF610, ZNF614, ZNF621, ZNF654, ZNF671, ZNF672, ZNF692, ZNF71, ZNF711, ZNF714, ZNF718, ZNF737, ZNF738, ZNF778, ZNF790, ZNF793,
ZNF813, ZNF829, ZNF844, ZNF85, ZNF850, ZNF875, ZNF883, ZNF90, ZSCAN12, ZSCAN18, ZXDC, ZYX

Down-regulated or lower (1352):
AAAS, AACS, AASS, ABCA10, ABCA2, ABCA6, ABCB6, ABCB8, ABCC2, ABCC3, ABCD1, ABCD3, ABHD11, ABHD15, ABHD16A, ABHD17A, ABHD6, ABTB3, ACADSB, ACKR4, ACSL5, ACSM3, ACTR3C, ADAMTS15, ADAP1,
ADAP2, ADCK2, ADCY6, ADD3, ADGRA2, ADGRB2, ADGRF1, ADGRL1, ADIRF, AFAP1L2, AGFG2, AGMAT, AGPAT3, AGR2, AGTR1, AHCYL2, AIF1L, AK5, AKAP5, AKR1C1, AKR1C2, AKR1C3, ALDH1A1, ALDH1A3, ALDH3A1,
ALDH3A2, ALDH5A1, ALDH6A1, ALG12, AMIGO2, AMOTL1, ANAPC16, ANGPTL2, ANGPTL4, ANK1, ANKRD13B, ANKRD30B, ANKRD9, ANKS4B, ANTXR2, ANXA4, ANXA6, AOPEP, APOL1, APOL3, APOL6, APOLD1, APOO, ARF5, ARF6,
ARHGAP12, ARHGAP24, ARHGAP26, ARHGAP27, ARHGAP8, ARHGEF10L, ARHGEF16, ARHGEF19, ARHGEF25, ARHGEF3, ARHGEF37, ARHGEF40, ARID5B, ARL14, ARL16, ARL17B, ARL4A, ARL4C, ARL8A, ARL9, ARMC10, ARMC9, ARNT2, ARPC1B, ARSG,
ARSL, ASAP3, ASB9, ASPHD1, ASS1, ATL1, ATOH8, ATP2A3, ATP5MK, ATP6V0B, ATP8A2, AVL9, AZGP1, B3GALT5, B3GAT3, B3GNT2, B4GALNT3, B4GALNT4, B4GALT4, BAHCC1, BAIAP2, BAIAP2L1, BAIAP3, BBLN, BCAM,
BCAS4, BCAT1, BCKDHB, BCL11B, BCL2L2, BCL7C, BCR, BDH2, BEAN1, BEX2, BEX4, BICC1, BIN1, BIN2, BIRC7, BLVRA, BMERB1, BMP4, BMP6, BMP7, BNIP3, BOLA2-SMG1P6, BRAT1, BRD1, BRD3OS,
BRSK1, BRWD1, BSCL2, BST2, BTAF1, BTBD16, BTBD6, BTC, BUD31, C12orf57, C12orf75, C17orf75, C1orf122, C1orf21, C1orf226, C2CD4C, C6orf141, C8orf88, C9orf85, CA12, CACNB3, CACNB4, CACNG4, CADM4, CALB2,
CAMK1, CAMK1D, CAMK2D, CAMSAP3, CAPRIN2, CARD11, CARD16, CARD18, CARD19, CAV1, CAV2, CAVIN2, CAVIN3, CBR1, CBR3, CBR4, CCDC136, CCDC198, CCDC28B, CCDC43, CCDC6, CCDC71L, CCDC74A, CCDC74B, CCDC88B,
CCNB1IP1, CCNT1, CD302, CD47, CD55, CD5L, CD74, CD79B, CD9, CDC42EP3, CDC42EP5, CDC42SE2, CDH24, CDK18, CDKL2, CDKN2C, CEACAM6, CEBPZOS, CELA3A, CELSR3, CEMIP, CEMIP2, CENPC, CEP170B, CEP70,
CEP95, CERK, CERKL, CFAP36, CFAP410, CFAP69, CFDP1, CHLSN, CHPF, CHPF2, CHST15, CHST2, CLDN2, CLDN4, CLEC1B, CLIC5, CLMP, CLRN3, CLU, CMPK2, CMTM7, CNOT6L, CNTNAP3, CNTNAP3B, CNTNAP3C,
COA1, COBL, COL17A1, COL18A1, COL6A3, COPS4, COQ2, COQ7, CORO2A, CORO2B, COX15, COX18, COXFA4, CPLANE2, CPNE7, CPT1C, CPT2, CRAT, CRB2, CREB3L3, CREB5, CREBL2, CREG1, CRIP2, CRTAP,
CRYZ, CRYZL2P-SEC16B, CSGALNACT1, CSNK1G2, CST1, CST4, CSTA, CTDSPL, CTPS2, CTSH, CTSS, CXXC1, CYB561, CYB5B, CYB5R2, CYBC1, CYFIP2, CYP27A1, CYP2U1, CYP3A5, CYP4X1, CYRIB, CYSTM1, DACT2, DCAKD,
DCBLD1, DCBLD2, DCDC2, DCHS1, DCP1B, DCXR, DDR1, DDTL, DDX5, DDX60, DEF6, DENND10, DENND2D, DES, DGCR6L, DGKE, DGLUCY, DHRS1, DHRS3, DHRS4, DHRS4L2, DHX40, DIO3, DKK1, DLX1,
DNAJC15, DNAJC22, DNAJC25-GNG10, DOC2B, DOK4, DPCD, DPEP1, DPY19L1, DPYSL2, DPYSL3, DRAM2, DTX3, DYNLT2B, DYNLT3, EBF3, EBF4, EDAR, EEF1AKMT3, EEF2, EEIG2, EFHC2, EFNA3, EFNB2, EGFL7, EGLN3,
EHBP1, EHF, EIF4B, ELF3, ELF4, ELFN2, ELOVL4, EMC10, EML1, EML4, EMP1, EN2, ENDOV, ENOPH1, EPB41L1, EPCAM, EPHA4, EPHA7, EPHB4, EPS8, EPS8L1, EPS8L3, EPSTI1, ERAP2, ERBB2,
ERBB3, ERGIC3, ERI2, ERLN, ESRP2, ESYT2, ETHE1, ETS2, EVA1C, EVL, EVPL, EXD3, EYA4, F2R, F2RL1, FAAP100, FABP6, FAH, FAIM, FAM107B, FAM13A, FAM149A, FAM171A2, FAM185A, FAM20C,
FAM3C, FAM43B, FASTK, FAT3, FBN1, FBXL13, FBXL14, FBXL15, FBXO44, FCGR2A, FCGRT, FCHO1, FERRY3, FGFR4, FGFRL1, FIBCD1, FIS1, FKBP10, FKBP11, FLG, FMNL3, FNDC4, FOXA2, FOXC2, FOXL1,
FOXL2, FOXL2NB, FRK, FSTL3, FUOM, FUT1, FXYD6-FXYD2, FZD4, FZD5, FZD7, FZD8, G3BP2, GABARAP, GALNT5, GALP, GAPDH, GAREM1, GASK1B, GATA6, GCHFR, GDA, GDPD5, GGT1, GHITM, GLI3,
GLIS3, GLRB, GLS2, GNA15, GNAI1, GNAZ, GNB4, GNG11, GNG4, GOLGA8B, GPAT3, GPC2, GPR157, GPR162, GPR173, GPR39, GPRC5C, GPSM1, GRAMD4, GRB14, GRID1, GRSF1, GRTP1, GSKIP, GSTK1,
GSTM3, GSTP1, GTF2IRD1, GUCD1, GUCY1B1, H2AC11, H2AC4, H2AC7, H2BC4, H2BC9, H3C7, H4C15, HAP1, HAS2, HAVCR1, HCAR1, HDAC1, HERC6, HEXD, HEYL, HHEX, HIBADH, HID1, HINT1, HIPK2,
HIVEP3, HLA-B, HMGN1, HNF1A, HNF1B, HNMT, HOGA1, HOOK2, HOXA10, HOXA2, HOXA3, HOXB13, HOXB3, HOXB6, HOXB7, HOXB9, HOXC8, HOXC9, HOXD3, HOXD8, HPCAL1, HPGD, HPS6, HPSE, HRNR,
HS3ST1, HSD17B11, HSD17B8, HSDL2, HSPA12A, HTRA1, HYCC1, ICAM2, ICAM5, IFI27, IFI27L1, IFI27L2, IFI30, IFIT1, IFIT3, IFITM1, IFNLR1, IFT22, IFT25, IFT38, IFT52, IFT57, IGF2, IGF2BP3, IGFBP1,
IGFBP6, IGFBP7, IGSF3, IL1RAPL1, IL20RA, INAVA, INPP1, INPP4B, INPP5A, INPP5F, IRAK3, IRF1, IRS1, ISG15, ISL1, ISLR, ISOC2, ISYNA1, ITGA7, ITGB1, ITGB2, ITGB4, ITGB8, ITPK1, ITPKA,
ITPRID2, ITPRIPL1, JAK1, JAK3, JPH2, KAZALD1, KCND2, KCNH2, KCNH3, KCNJ15, KCNK1, KCNK5, KCNMB4, KCNN4, KCNQ4, KCNS3, KIAA0040, KIF13B, KIF21B, KIF9, KITLG, KLF5, KLHL22, KLHL26, KLHL3,
KLHL7, KNDC1, KPNA7, KRABD1, KRT19, LAMA4, LAMTOR4, LARGE1, LBHD2, LDAF1, LDHB, LDOC1, LETMD1, LFNG, LGALS9, LGR6, LHX1, LHX6, LIMK1, LIN28B, LIN54, LIN7B, LIPG, LIPK, LIPT2,
LLGL2, LMF1, LMO4, LMO7, LMTK1, LNX1, LONP1, LONRF2, LPAR1, LPGAT1, LRATD2, LRP12, LRRC37A2, LRRC37A3, LRRC75B, LRRC8E, LSM8, LTBP1, LTBP3, LURAP1, LY6E, LY75-CD302, LYPD1, LZTR1, LZTS1,
MACC1, MAD2L2, MAGEH1, MAK16, MALL, MANBA, MAP2K4, MAP3K1, MAP3K12, MAP3K3, MAP3K5, MAP4K5, MAP7, MAP7D3, MAP9, MAPK12, MAPK8IP1, MAPT, MARCHF9, MARCKSL1, MATN3, MCF2L, MCRIP2, MDGA1, MED21,
MEGF6, MEGF8, METRN, METTL17, MEX3D, MGMT, MGST2, MICALL2, MICOS10-NBL1, MIEN1, MIF4GD, MINDY4, MISP, MKRN1, MLF2, MLLT6, MLPH, MMP11, MMP14, MMP17, MMP19, MMP7, MNX1, MORC4, MOSMO,
MOSPD1, MPC2, MPP3, MPST, MPV17L, MPZ, MPZL2, MRAS, MRGPRF, MRPL41, MRPL45, MRPL51, MRPS10, MRPS16, MRPS35, MS4A8, MSLN, MSX2, MT1A, MT1M, MTAP, MTHFD1L, MTHFD2L, MTUS1, MUC13,
MYEOV, MYG1, MYLK, MYO18A, MYO19, MYO5B, MYOT, NACC2, NADSYN1, NCF2, NCKAP5, NCMAP, NCOA3, NCS1, NDE1, NDRG2, NDUFA7, NDUFAF8, NDUFB11, NDUFB2, NDUFB8, NDUFC1, NDUFC2, NDUFS8, NECAB1,
NEK9, NEMF, NES, NGEF, NHS, NHSL3, NID1, NKX2-5, NKX6-1, NLGN1, NLGN2, NME2, NME5, NMNAT2, NMU, NNMT, NNT, NOD1, NOTCH3, NPAS2, NPDC1, NPNT, NR2E1, NR2F1, NR2F2,
NR5A2, NRP1, NRP2, NSMCE1, NSUN4, NUB1, NUDT4B, NUP54, NUP62CL, NYAP1, NYNRIN, OAS1, OAS2, OASL, OAT, OLFML2A, ONECUT2, ONECUT3, ORMDL3, OSBPL3, OSCP1, OSGIN2, OSR2, OTUD5, OXLD1,
P3H4, PABIR2, PADI1, PADI2, PADI3, PAGR1, PALD1, PALM, PALM2AKAP2, PAPPA, PAQR5, PARD6B, PARM1, PCBD1, PCCA, PCDH1, PCDHB11, PCDHGA5, PCED1B, PCK2, PCSK6, PCSK9, PCYOX1L, PDE11A, PDE9A,
PDGFRB, PDIK1L, PDK3, PDLIM4, PDXDC1, PECR, PEG10, PELI3, PERP, PEX11B, PFDN5, PFKFB3, PGF, PHETA1, PHPT1, PIGY, PIK3AP1, PIKFYVE, PIM2, PIMREG, PITPNC1, PITPNM1, PKDCC, PKIA, PKP3,
PLAAT3, PLAAT4, PLAC8, PLAGL1, PLCD3, PLCH1, PLEK2, PLEKHA1, PLEKHA4, PLEKHA6, PLEKHA7, PLEKHA8, PLEKHB1, PLEKHG1, PLEKHO1, PLIN2, PLP2, PLPP2, PLPP3, PLPP5, PLPP6, PLTP, PLXNB1, PM20D1, PMEL,
PMPCB, PNPLA4, POF1B, POLR1F, POLR2J3, POMT1, PON2, POPDC3, PORCN, PPARG, PPFIA4, PPFIBP2, PPM1D, PPM1E, PPP1R12B, PPP1R14C, PPP1R16A, PPP1R3F, PPP2R5C, PPP4R4, PPP6R2, PRAG1, PRDM8, PRDX2, PRDX3,
PRELID2, PRG2, PRICKLE2, PRKAA2, PRKAB1, PRKD1, PRKD2, PROB1, PROCR, PRODH, PRPF38B, PRSS23, PRSS3, PRXL2B, PSD3, PSME1, PSME2, PTAR1, PTEN, PTGES, PTGFRN, PTK6, PTPN13, PTPN3, PTPN4,
PTPN6, PTPRN2, PTPRS, PTPRU, PWWP2B, PXMP2, PXYLP1, PYGB, PYGL, PYROXD2, PYURF, RAB11FIP4, RAB27B, RAB34, RAB36, RAB40B, RALB, RALGPS1, RANBP17, RAP1GAP2, RAPGEF3, RASD2, RASGEF1A, RASGRF2, RASSF10,
RASSF2, RASSF4, RASSF6, RAVER2, RBM47, RCN3, RDH10, REEP2, RELCH, REPIN1, RER1, RERE, RERG, RETREG1, RFFL, RGL3, RGS14, RGS17, RHBDD2, RHBDL2, RHNO1, RHOC, RHOT1, RHOU, RHPN1,
RIMBP3, RIMS3, RIN1, RIN3, RIPK3, RIPK4, RIPPLY2, RNASE7, RNASEH2A, RNASET2, RNF128, RNF135, RNF144A, RNF157, RNF182, RNF207, RNF217, RNFT1, RORA, RPE65, RPL13A, RPL18, RPL19, RPL22, RPL23,
RPL26, RPL27, RPL34, RPL35, RPL36, RPL39L, RPL41, RPL5, RPL7A, RPL9, RPLP0, RPS11, RPS14, RPS19, RPS24, RPS5, RPS6, RPS6KA2, RPS6KB1, RPSA2, RSPH3, RTKN, RTL6, RXRA, S100A13,
S100A4, SAMD10, SAMD11, SAMD5, SBF1, SCARA3, SCARA5, SCARB2, SCD5, SCG2, SCIN, SCML1, SCN4A, SCNN1A, SDAD1, SDK1, SEC14L2, SEC16B, SEC31A, SEC61B, SELENOM, SELENOO, SEMA3A, SEMA3B, SEMA3C,
SEMA6B, SEPTIN11, SEPTIN3, SERINC2, SERPINA6, SERPINE2, SETBP1, SETX, SGCE, SGK3, SGPP2, SH2B1, SH3GLB2, SHC3, SHH, SHISA4, SHROOM3, SHROOM4, SIGIRR, SLC12A9, SLC14A1, SLC15A1, SLC16A3, SLC16A4, SLC16A5,
SLC18B1, SLC1A1, SLC25A29, SLC29A3, SLC35D2, SLC37A1, SLC38A1, SLC38A10, SLC38A4, SLC3A1, SLC48A1, SLC4A3, SLC4A4, SLC52A3, SLC66A2, SLCO1B1, SLCO1B3, SLCO1B3-SLCO1B7, SLFN11, SLIT2, SLK, SLTM, SMAGP, SMARCA4, SMARCD2,
SMARCD3, SMC5, SMKR1, SMPDL3A, SNAPC2, SND1, SNORC, SNRPN, SNTA1, SNTB1, SNURF, SNX13, SNX14, SNX18, SNX19, SNX21, SOCS6, SOD3, SOWAHB, SOX4, SOX5, SOX9, SP8, SP9, SPAAR,
SPATA13, SPATA6, SPATS2L, SPIN2B, SPIN3, SPRY1, SPSB1, SPTBN1, SPTBN2, SPTLC1, SRPX, SS18, SSR4, SSTR2, SSTR5, SSX2IP, ST3GAL5, ST7L, STAMBPL1, STAP2, STARD3, STAT6, STBD1, STEAP1, STING1,
STK17A, STK32C, STK38L, STMN3, STN1, STON2, STRADB, STX10, SULF2, SULT1A1, SUPT4H1, SURF1, SYBU, SYNE1, SYNPO2, SYT13, SYT3, SYTL2, TACO1, TARBP2, TBC1D8, TBX18, TBXAS1, TCEA1, TCEAL1,
TCFL5, TCN2, TCTN1, TEN1, TESC, TEX2, TGFBI, TGFBR1, TGFBR2, THAP6, THBD, THBS1, THBS2, THEM4, THRA, THSD4, THUMPD1, TIGD2, TIMP1, TIMP4, TINAG, TINAGL1, TJP3, TLE6, TLK2,
TLR3, TM4SF1, TM4SF18, TM4SF4, TM4SF5, TMC6, TMEM106C, TMEM156, TMEM184A, TMEM191B, TMEM200B, TMEM205, TMEM229B, TMEM250, TMEM37, TMEM47, TMEM51, TMEM53, TMEM54, TMEM60, TMPRSS15, TMPRSS3, TMSB15B, TMSB4X, TMT1A,
TNFRSF14, TNFRSF19, TNFRSF1B, TNFRSF21, TNFRSF6B, TNFRSF8, TNFSF10, TNIK, TNNT1, TNS3, TOMM7, TP53I11, TP53I13, TRAF5, TRAM1L1, TRAP1, TRAPPC6A, TRIB1, TRIB2, TRIM10, TRIM2, TRIT1, TRNP1, TRPC7, TRPM2,
TRPV2, TSC22D3, TSHZ3, TSKU, TSPAN1, TSPAN12, TSPAN13, TSPAN15, TSPAN3, TSPAN31, TSPAN9, TSPEAR, TSTD1, TTC12, TTC3, TTC39B, TTI2, TTYH2, TUBA4A, TUBGCP2, TUSC3, TUT4, TXNDC17, TYSND1, TYW1B,
UBA6, UBASH3B, UBE3C, UGT1A10, ULK4, UNC13A, UNC93B1, UPK1B, UQCR11, URGCP, USH1C, USO1, USP40, USP44, UST, UXT, VAMP1, VASH1, VAV1, VAV3, VCAN, VDAC2, VEZF1, VIM, VIPR1,
VMP1, VNN1, VPS37D, VSIG10L, VSNL1, VWA1, WDR13, WDR90, WDR91, WIPF1, WNT7B, WSCD1, WSCD2, XRRA1, XTBD1, YES1, ZBTB42, ZC3H12B, ZC4H2, ZCCHC24, ZCRB1, ZDHHC24, ZFAND5, ZFPM1, ZFYVE27,
ZFYVE28, ZIC5, ZMIZ1, ZNF138, ZNF155, ZNF18, ZNF219, ZNF260, ZNF32, ZNF358, ZNF362, ZNF428, ZNF502, ZNF511, ZNF518B, ZNF558, ZNF761, ZNF766, ZNF785, ZNF830, ZNF862, ZNF888, ZNG1A, ZNG1F, ZNHIT1,
ZNHIT3, ZYG11A

Gene list: GSE228106 3 V 4 PACLITAXEL HUMAN
Study: GSE228106
